Neratinib (maleate)_SW 1088
Homo sapiens, Harmonizome dataset Tahoe Therapeutics Tahoe 100M Perturbation Atlas

Neratinib (maleate) perturbation in SW 1088 cell line (Tahoe Therapeutics)

Set type: drug perturbation
Association: gene-drug perturbation associations by differential expression of gene following drug perturbation
Measurement: gene expression by RNA-seq

Increased expression (100):
VEGFA, NAMPT, AHNAK, MYH9, MAP4K4, IL6, NFE2L1, COL6A3, MAP1B, SPTBN1, HDAC9, LOXL2, SMAD3, SEPTIN9, EEF2, EGFR, CDH13, APP, FMNL2, NDRG1, CTNNA1, FTH1, IMMP2L, SOD2, STC2,
GARS1, ITGA3, BACE2, TRIO, SDC4, LRRFIP1, HIBADH, HLA-A, RNF145, RND3, TPM3, ASPH, ZNF395, TNIP1, CADM1, KLF7, LAMC1, ERRFI1, NR3C1, ECE1, PLEC, RNF24, YWHAH, UBC, PHLDA1,
ENO1, ANKRD11, MAP4, STC1, FLNA, AFDN, HSP90AB1, AGAP1, PALM2AKAP2, PTPN12, AKAP12, NAV2, SLC7A11, ZC3HAV1, CAMK2D, RPS18, ABCA1, WNT5A, AVL9, SH3KBP1, ERC2, ARRDC3, EFNA5, ARHGEF2, TEAD1,
PRELID2, PPP1R15A, MKLN1, BNIP3, EXOC4, MYADM, AUTS2, PHF14, YBX1, SMYD3, MYCBP2, RPS12, JAZF1, SHB, TRIM56, FER, ZMIZ1, PCBP2, SCD, ATF4, BNIP3L, MTHFD2, CCDC14, MCL1, CDK13

Decreased expression (100):
FN1 GAPDH COL1A1 SPARC COL1A2 F3 SERPINE2 LOX SERPINE1 HSPA5 CXCL8 VCL HLA-B TMEM158 PRSS23 TGFBI IGFBP3 CALD1 VIM HMGA2 CALU TMSB10 ACTG1 HSP90B1 PSD3
PTMA TFPI IGFBP5 TPM1 COL3A1 DCBLD2 RRBP1 THBS1 MT1X COL5A1 ROS1 TTC3 KAZN DPYD TNNC1 TM4SF1 RAB1A PTGES2 GLS2 CAV1 FRMD4A LAMB1 SEC31A SEC24D SEMA5A
MON2 VDAC1 COL7A1 P4HA1 P4HB ARID5B HIVEP3 TUBA1B GLG1 ERO1A SLC4A7 ZSWIM6 THY1 MORF4L2 TPST1 PTPRK POTEF HLA-C TPM4 CYP1B1 RAB2A PLCB4 PPIB OXR1 TFPI2
RRM2 BIRC6 MT2A CAMK2N1 RABGEF1 ITGAV PRRC1 COL5A2 HYCC1 GLIPR1 LMAN1 GLIS3 GOLGA4 PDIA3 ATP1B3 PTGS2 ARPC2 PDIA5 RARS1 P4HA2 SLC8A1 COL4A2 TAPBP SEPTIN11 TMED9
